Phenacetin-619 mg/kg in Corn Oil-Rat-Liver-3d
Rattus norvegicus, Enrichr library DrugMatrix

Set type: genes differentially expressed in rat or human cells and tissues after a compound
Resource: https://ntp.niehs.nih.gov/drugmatrix/

Up-regulated or higher (318):
Aasdhppt Acaa1b Acox1 Acox2 Acsl4 Acsm2 Actr10 Adh1c Adh7 Adora3 Auh Aif1 Ak3 Akr1c14 Akr1d1 Akr7a3 Alas1 Alb Aox1 Apoa1 Apoa2 Apoa5 Apoe Arf4 Asgr1
Asxl1 Atp5f1a Atp5mf Atp5pb Atp5po Atp6ap2 Atp6v1c1 Bcap31 Bckdhb Bkgd Bola3 Bri3 Bud31 C1galt1c1 C1qb C1qbp C1qc C2 C4bpb C9 Ca5a Calm2 Cbr4 Ccl6 Ccz1
Cd14 Cd63 Cdc42 Cdh17 Cdk9 Cept1 Ces1c Ces1e Chka Chmp5 Chpt1 Churc1 Cidea Clu Cmc1 Cox7a2l Cox7b Cp Cpt1a Cpt2 Cr1l Creg1 Csde1 Ctla2a Ctsc
Ctss Cxxc5 Cyb5a Cyb5b Cyp1a1 Cyp1a2 Cyp2a2 Cyp2c11 Cyp3a18 Cyp3a23-3a1 Cyp51 Decr1 Dhrs1 Dmac1 Dnajb9 Dnajc12 Dpys Dram2 Dstn Dusp2 Dynll1 Ebpl Eci3 Egfr Eif3h
Epcam Ephx1 Faap24 Fads1 Fam162a Fetub Fgf9 Fkbp11 Fmo3 Fmo5 Fth1 G6pc1 Galnt11 Gars1 Gc Gclm Gdi2 Gjb1 Gk Glod4 Glod5 Glyatl2 Gnptg Gphra Gpnmb
Gsta2 Gstm1 Gsta3 Gstp1 Gstt1 Gstt3 Gtf2b Gtf2h5 Gys2 Hacl1 Hadh Hadhb Havcr1 Hibadh Hmga2 Hmgcs1 Hnrnpf Hnrnpk Hoga1 Hprt1 Hsbp1 Hsd17b12 Hsd17b6 HSD3B Il1rap Il6st
Jagn1 Kcna2 Kdelr1 Pnp Klkb1 Krcc1 Kynu Lamp2 Ldhd Lgals3 Lgals8 Lmf2 LOC679725 LOC690768 Lrp11 Lypla2 Lyplal1 Manba Maob Masp2 Mat1a Mbl1 Mccc1 Mgat3 Mlycd
Mmp2 Mpc1 Mrpl11 Mrpl16 Mrpl18 Mrpl27 Mrpl30 Mrpl50 Mrps12 Mrps16 Msmo1 Mst1 Mtx2 Ndufa3 Ndufb11 Ndufb5 Nedd8 Nit2 Nlgn2 Nme1 Nme2 Npc2 Npm1 Nqo1 Nr1h4
Nsa2 Nupr1 Orm1 Osgin1 Otc P4hb Paics Papss1 Pbld1 Perp Pfkfb1 Pgam1 Pgrmc1 Phpt1 Plac8 Plg Pls3 Pnrc2 Pold4 Polr2g Pon2 Popdc2 Ppif Ppp1cb Ppp2r1b
Ppp4r3a Prdx1 Prdx2 Psma1 Psma2 Psma6 Psmb2 Psme1 Ptcd3 Ptgr1 Pyroxd2 Rab5if Rack1 Reep6 RGD1561181 RGD1564906 Rheb Rida Rnase4 Rnaset2 Rnf181 Rnf5 Rnf7 Rnls Rpl10a
Rpl12 Rpl21 Rpl23 Rpl32 Rpl6 Rps19 Rps20 Rps3a Rps5 Rps8 RT1-Da Sccpdh Scn4a Scp2 Sdf4 Selenbp1 Selenof Selenop Serpina10 Serpina3c Serpina3n Slc25a20 Slc26a8 Slc27a2 Slc31a1
Slc38a4 Slc39a8 Slc40a1 Smim14 Smim7 Snrpel1 Snx5 Spcs3 Spp2 Ssna1 Stt3b Suclg1 Sult1a1 Sult1b1 SULT1C1 Sult1e1 Sult2a1 Tacr1 Tfrc Timcc Tmed10 Tmed2 Tmed9 Tmem176a Tmem9b
Tram1 Trap1 Trappc6a Txn1 Txnip Tyrobp Ugdh Ugp2 UGT1A6 Ugt2b15 Uqcrc2 Uqcrh Washc3 Yipf5 Zfand6 Zfp260 Zfyve21

Down-regulated or lower (282):
Aadac, Abca8a, Abcb11, Abcc6, Abi1, Acaa2, Acadl, Acadvl, Acly, Acta2, Acy1, Adamts1, Adipor2, Adra1b, Adtrp, Ahcy, Akap4, Akr1a1, Alas2, Alcam, Aldh3a2, Amacr, Amfr, Ang, Anp32a,
Apcs, Apoc1, Asgr2, Asic3, Tat, Atf3, Atp5mc1, Atp5mc2, Atp5mc3, Atp6v0b, Avpr1a, Azgp1, Baat, Babam2, Bola1, Btg2, C3, Ca3, Cavin3, Cbs, Cd74, Cdc50a, Cdh1, Cdo1, Cela1,
Chst10, Cib2, Cisd1, Cisd3, Cmbl, Cmpk1, Col18a1, Comt, Cops4, Copz1, Coq9, Cox5a, Cpb2, Cpn1, Csrp1, Cth, Cxcl1, Cxcl12, Cyp2c22, Cyp2c6, Cyp2e1, Cyp4f6, Cyp7a1, Dcxr, Ddc,
Dgat2, Dlc1, Dnajc3, Dnase1l3, Dnpep, Dus1l, Echs1, Eef1b2, Ehhadh, Eif4a1, Eif5, Emc10, Enpp3, Ephx2, Etfb, Ethe1, Fabp7, Fads2, Fahd2a, Fam120a, Fam91a1, Fasn, Fbxo9, Fcna, Fos,
Ftcd, Furin, Gamt, Gbe1, Gcgr, Gck, Gclc, Ghdc, Glul, Gnmt, Grhpr, Gucy1b2, H1f0, Hal, Hao2, Hp, Hsd17b2, Hspa5, Hspa8, Hspe1, Icam1, Id2, Ier2, Insig2, Irf2bpl,
Isca2, Itih3, Itih4, Itm2c, Jun, Katnbl1, Khk, Klf6, Kmt2b, Lamp1, Lamtor1, Lamtor2, Lcat, Ldha, Lipc, Lmbrd1, LOC100125365, LOC120101643, Lrp1, Lrpap1, Lypla1, Mag, Manf, Mcrip2, Mdh2,
Mgat1, Mgat4b, Mgst1, Mif, Mrps5, Msrb1, Mtarc1, Mvk, Myh9, Ndufa5, Nfe2l2, Notch2, Nrep, Nsun2, Nt5e, Pabir1, Pah, Pck1, Pdcd2, Pdia4, Pdia5, Pdlim1, Pemt, Pgap6, Pigr,
Pitpnb, Pklr, Pmvk, Polr2i, Pon1, Ppa1, Ppp1r3c, Prelid1, Prkd3, Proc, Prodh1, Prodh2, Prph, Psmb3, Psmb4, Psmb7, Psmc2, Psmd12, Psmd4, Psme4, Psmg1, Pts, Pttg1ip, Puf60, Rab11a,
Rab29, Rab38, Rad23b, Ran, Rarres2, Rbp1, Rdh11, Reln, Retsat, RGD1565157, RGD1565889, Rpl10, Rpl18, Rpl29, Rpl35a, Rpl39, Rps10, Rps15, Rps17, Rps6, Rrbp1, Rreb1, Samm50, Sar1b, Scarb1,
Sdhb, Selenow, Sephs2, Serf2, Serp1, Serpina3m, Serpind1, Serping1, Sert1, Shmt2, Slc22a1, Slc22a7, Slc25a10, Slc25a25, Slc34a2, Slc6a13, Slco2b1, Slpi, Snw1, Sod1, Sparc, Srd5a1, Stac3, Stard10, Sumo3,
Swi5, Tagln2, Tcp1, Tgoln2, Tln2, Tm4sf4, Tmcc2, Tmed7, Tmem205, Tmem223, Tmem256, Tprg1l, Tpt1, Trir, Tsc22d1, Tsku, Tst, Tubb4b, Ubl3, Ubl4a, Ubqln1, Upb1, Urah, Use1, Uso1,
Vkorc1, Vtn, Wbp1l, Wbp2, Wfdc2, Zfp36, Zfp36l1
